Organism: Homo sapiens
Source: BioGRID ORCS
Library: Human CRISPR Library v.1.1 (CRISPRn, knockout, Cas9)
Format: Pool, negative selection
Genes scored: 17995
Analysis: BAGEL
Hit criterion: Score.1 (Bayes Factor) > 0.0
Study: Behan FM (2019), PMID 30971826

Hits (1361):
WDR77, VPS28, VPS25, VCP, UBTF, TTC27, SRSF3, SPC24, SOD1, SNRPG, SNRPF, SNRPE, SNRPD3, SNRPA1, PRELID3B, SF3B5, SF3B6, RRM1, RPS3, RPS28, RPS21, RPS20, RPS19, RPS15A, RPS15,
RPS12, RPS11, RPL8, RPL7L1, RPL34, RPL30, RPL26, RPL23A, RPL23, RPL18A, RPL13, RPL10A, RPA3, RPA2, RGPD6, RGPD4, RCC1, RBM14, RAN, PUF60, PSMC1, PRPF38A, PRELID1, PPWD1, PPIL4,
POP5, POLR2K, POLR2A, POLD1, PLK1, PAFAH1B1, ORC6, NUDT21, NUBP1, NPIPA5, NOP58, SNU13, NEDD8, NCBP2, NCBP1, CIAO3, MED11, MCL1, LSM2, KIF11, IRF4, HSPA9, H2BC7, HINFP, GYPE,
GTF2B, GSPT1, GPN2, RACK1, GNB1L, FBXO42, FAM86B1, ERH, EIF6, EIF4A3, EIF4A1, EIF1AX, EEF2, EEF1A1, ECD, DHDDS, DARS1, CPSF3, COPB2, COPB1, CDC27, CCT8, CAPZB, BCL2L2-PABPN1, ATR,
ATP6V1E1, ATP6V0D1, ATP6V0C, ALG1L1P, PHB2, RBM39, RPL31, HMGCS1, RPL6, XRCC6, UBA52, SMU1, DTL, POLR2F, MED20, ATP6V1A, WDR18, AQR, MED6, WDR33, OSGEP, GTPBP4, SRSF7, PHB1, SRBD1,
PPIL2, HSP90AB1, LAS1L, COPS5, DTYMK, LTV1, LTO1, MAT2A, ACTL6A, PSMA2, HNRNPK, TBCB, NUTF2, PSMC2, PSMB4, RPS23, BCAS2, ARL2, CCT6A, TAF1C, GINS1, TAF6L, SF3B3, INCENP, RPLP1,
ADSL, RPL15, NUP88, FAU, CLP1, ABCE1, SUPT16H, MTHFD1, NOB1, RFC5, PDCD5, GNA11, PRPF38B, POLR3B, PRPF19, ARCN1, NUP43, ARIH1, FPGS, RPL11, MCM3AP, SNRPD2, ITPK1, POLR2C, MAD2L1,
ESPL1, LSM5, DDX54, ERCC6-PGBD3, DHX9, CPSF2, PSMA5, H2BC3, RPL7A, CKAP5, KIF23, RTCB, PRC1, ABCB7, DDX47, POLR1F, PPAT, EIF3B, SPC25, NUP93, CCNK, MED4, CIAO2B, TAF1B, CDIN1,
SEC61A1, TXNL4B, NIP7, WDR12, RPL22, DAD1, DDX20, RUVBL2, PRPF8, KIN, KAT8, MFAP1, NARS1, MAK16, PDRG1, SF1, GTF2E2, LYRM4, POLR2G, H2BC13, RBBP4, PSMG4, NHP2, COPG1, TOPBP1,
THOC2, PKMYT1, HNRNPU, PAICS, NRDE2, SBDS, INTS11, RPL21, MDN1, ORC4, RPSA, LSM4, BIRC5, YRDC, SARS1, BRF1, RPE, SNAPC3, PRAMEF5, PCYT1A, PPP4C, HAUS4, YARS1, SNRPD1, RPL3,
NSF, HARS1, EFTUD2, ZPR1, PSMA1, KRR1, RPL24, DBR1, ARFRP1, RPAIN, COG3, TONSL, ARMC7, POLR2H, HSPA8, FARSB, DDOST, SRSF2, RSL1D1, POLR2B, HAUS5, CARS1, UPF2, SNAPC5, DHX37,
BYSL, COG8, DDX49, RPL13A, SEC13, TRNT1, PWP2, RPL38, CSE1L, NAA50, CDK9, ANAPC10, DDB1, SNAPC1, NAPA, MCM6, TSLIG1, TOMM22, TICRR, BRIX1, POLR3A, SACM1L, AP2S1, MARCHF5, TTI1,
CTCF, ZBTB35, CENPA, EIF3D, DHFR, SRCAP, RPL4, PAK1IP1, QARS1, SMC1A, RTF2, CENPN, PDPK1, PSMA7, EXOSC6, PSMC5, UFD1, MAGOH, DNM1L, RPS16, NEDD1, PMPCB, RPL37A, POLD2, RRN3,
PSMB5, RPL27, GMPPB, RSL24D1, CENPW, CRNKL1, PAM16, PSMC3, PRMT1, WDR7, ALG1, PCBP2, LCE1E, NMT1, AARS1, ATP6V1B2, PSMB7, PPIL1, UBL5, RPL19, KARS1, INTS9, CDC45, CDK1, H2BC15,
NOP16, CDC37, SDHC, RPS14, EIF2B2, TOP1, DUT, SNRNP25, CNOT1, GINS3, HNRNPL, DDX21, RNGTT, TOP3A, PHF5A, RPS8, POLR2D, WDR25, RBX1, SAE1, RMP64, IGBP1, FECH, NHLRC2, PFDN2,
ATP6V1H, RRS1, USP39, PSMB6, DNM2, NCAPG, RPL18, RPF2, THOC3, SYS1, NAA20, WDR75, GGPS1, RPLP2, CDC5L, RPRD1B, HEATR1, TXNL4A, STRAP, SUPT5H, RPS9, PELP1, RMI2, MED29, TP53RK,
MIX23, NOP2, GEMIN5, CTDP1, ETFRF1, THOC5, RPS5, IMP4, PFN1, COPE, ATF4, SSX4, RAD1, SRSF1, ERCC3, MIS12, NOL6, PRMT5, U2AF1, TSEN34, PDCD7, CCT3, NOL7, MCM7, EXOSC3,
ZBTB11, SS18L2, EIF2B5, SMAD7, UROD, LSG1, SLC25A3, PPAN, HAUS1, GMPS, CTNNBL1, PSMC6, CENPK, XAB2, TOP2A, DDX10, EIF2S3, GRWD1, RBMX, COPZ1, RPS7, RPA1, RFC4, WDR70, RPL5,
GPS1, ATP5F1A, INTS4, MAD2L2, SUPT6H, THAP1, ATP5F1C, CMPK1, TFRC, IMP3, ATP6V1G1, RUVBL1, TBCD, POLR2I, SSU72, RPS2, SRP19, EIF3F, USP7, MED12, POLD3, TADA2B, CDC123, H2BC9, IPPK,
TRAPPC11, FBXO5, HJURP, BUB3, RPL36A, DLST, RPS27A, RHOA, ERVW-1, SEC61G, RPL36, PWP1, SNRNP70, COPS8, RIOK2, PSMD6, GTF3C5, SNAPC4, VMA22, ALG2, GINS2, PRDM1, POP7, RPS6, PPIA,
WARS1, CEBPZ, PPP1CB, AP2M1, SNAPC2, UBE2I, NELFCD, MMS22L, PSMD14, COASY, SLU7, CHAF1B, NOL9, PSMB3, RMI1, KANSL1, DKC1, RPS18, SYVN1, VARS1, EIF2S1, H3C13, CCT5, FLCN, NOC2L,
NPLOC4, EIF4E, PCID2, NCAPG2, PGM3, GTF2A2, SYMPK, EIF3A, FCF1, UXT, KPNB1, CDC7, DYNC1I2, TTC4, NUP155, DPH3, H2AC14, TSR2, ATP6V1D, POLR2L, NOP56, RPS13, METTL16, PPP1R8, XRCC2,
TTC1, TINF2, DHX33, USP36, CSTF3, UTP15, WDR43, KIF14, TAF1A, EIF3M, RTEL1, SMC4, TIMELESS, ETF1, ELP5, MOCS3, POLR3F, ANAPC4, DMAP1, PSMD2, H2BC4, INO80, NELFB, MCM2, ENY2,
PLRG1, LARS1, NMD3, RANGAP1, ANKLE2, DHFR2, KANSL2, VPS16, ALDOA, WDHD1, GUK1, CENPM, GRPEL1, MTOR, CHMP2A, LCE1A, AAMP, CHMP6, CRCP, RPL17, NUF2, NSL1, H2AC16, ANAPC1, HSCB,
COPS2, RPS24, EIF5A, LCE2A, SUPT4H1, CHORDC1, DHX15, AIRIM, IQCB1, THG1L, SCD, GPN1, NUDC, EFL1, GTF2A1, MED27, PAF1, EIF2B4, HDAC1, AFG2B, EAPP, RPL14, POLR3K, RBM19, ALG11,
NUP160, SNRNP200, NOM1, CENPC, ILF2, HNRNPH1, XRCC5, GNL3, WDR82, PSMD4, DNMT1, RPL32, NVL, TUBGCP4, RPL27A, XRCC3, CDC20, SAMM50, MED31, DSN1, AKTIP, SMC3, RHOQ, RRM2, SDE2,
PSG11, EXOSC7, NAT10, MPHOSPH10, IPO13, DDX59, NUS1, ACTR6, SNW1, XPO4, STX18, TSR1, DNAJA3, RGPD2, LUC7L3, ALG14, SMC6, UBA1, CFL1, CHEK1, PSMB2, SNRNP27, MPHOSPH6, PGD, PRR13,
MASTL, UNC50, RFC3, RPL12, GNL3L, SNAP23, YAE1, TUBG1, CSNK1A1, MTBP, PFDN4, PDCL, NRBP1, SSRP1, RBBP6, HNRNPA2B1, SAP30BP, TUBA1C, POLA2, TBL3, CMC2, NDOR1, RPAP1, CSNK2B, PPA1,
FEN1, RWDD4, TRAPPC3, MRPL34, COPS6, TBC1D3F, H3C14, LSM3, HUS1, MZT1, SLC20A1, RPP38, EXOC3, ELP4, CCT7, HCFC1, CWC22, SNRNP40, EIF3G, FIP1L1, BMS1, POP1, TAF1D, UTP18, CPSF1,
ZCRB1, TPX2, RIC8A, PMF1, UTP6, CIAO1, ALYREF, RFC2, YJU2, USPL1, YY1, CFAP298, SKP1, MED22, DUXA, POLR1B, BRF2, BNIP1, DDX56, TRMT112, CUL3, NOL10, MYBBP1A, YBX1, TMEM258,
TUBA1B, EPRS1, NUCLEOLIN, TTK, NKAP, PIK3CA, DHX36, COG1, RBM44, TXNRD1, DNAJC2, RPS10, CIAPIN1, ELP3, RPF1, ATP1B3, TNPO3, RPL28, BUD23, H2AC15, EXOSC2, TAF12, PYROXD1, NIFK, SRSF11,
GET3, ELL, CINP, COXFA4, FARSA, NSA2, RNASEK, CNOT9, BET1, BRAP, HAUS7, SNRPB, EIF2B3, MMS19, ORC5, BCLAF1, WDR3, SDAD1, SPRTN, CDC73, EIF4E2, RPL35A, TAF2, METTL14, RBMXL1,
POLE, DIS3, ADSS2, PDS5B, PTPN11, RARS1, PRPF40A, RBBP5, HDAC3, USP37, RBM42, NUP50, SUGP1, ELP1, AATF, TTI2, MEF2C, RCL1, PRIM1, NFS1, PHAX, RAE1, NAA38, EIF5, TOMM20,
MED7, ELOB, UBA2, DDX27, NMNAT1, SMC2, PFDN5, ACTR8, TRAPPC2, SPOUT1, FTSJ3, POLR1A, GABPB1, SNF8, RRP15, SEH1L, TEX10, DYNC1H1, MEPCE, COG4, DDX18, MAP1LC3B, CENPO, SMARCA5, KRTAP9-4,
SETD1A, POLE2, BATF2, TRPM7, MED18, TRIAP1, GTF2E1, ZNHIT2, NUP98, EXOSC9, IER3IP1, BCCIP, RFWD3, SEL1L, GEMIN8, H2AC6, MED24, CDC42, ERCC2, CDK12, NDC80, YKT6, DNAJC11, RPP14, UTP11,
SRRT, BUB1, FDX2, H2BC12, THOC7, NCAPH2, PRPF4, MED21, CHCHD4, WDR5, MARS1, SFPQ, THOC1, NLE1, ELP6, STK11, HAUS8, GEMIN6, CENATAC, RBSN, ADAMTSL4, RABGGTB, TUBGCP3, CDC16, RBM8A,
BRCA1, KCMF1, SF3A3, CSNK2A1, TIMM9, SMC5, PCF11, TAF13, PPCS, POLA1, TOMM40, RAMAC, ATP5MG, KRTAP5-10, EIF3I, UPF1, MCM3, GTF2H4, BUD31, PSMG3, SKIC8, MED19, TIMM10, GGTLC1, ATXN7L3,
NUBP2, EWSR1, TIMM23, BAP1, INTS3, KAT7, ECT2, MRGBP, RPAP3, SRP54, FANCM, PRPF18, FBXW11, MAFB, GFPT1, TARS1, TADA3, PES1, EXOSC8, FNTA, PMF1-BGLAP, CCDC152, TELO2, RPP30, NUP214,
MRPL27, ELOC, RRP1, LDHA, SLBP, IL18, NCAPH, POU2AF1, DHPS, IMMT, PTMA, CTU1, AFG3L2, CCNA2, ISCA1, FAM50A, INTS15, LSM14A, CKS2, RRP12, INTS7, COG7, NRAS, SVBP, CDT1,
ELAC2, AURKA, H2AC17, COA5, RPL35, FARS2, MYH9, KRTAP4-11, PSMD11, GINS4, DPM1, H2AZ1, SMG6, IPCEF1, TXN, DR1, GTF2IRD2, PFDN1, KDSR, MBOAT1, ADAT3, TARDBP, GGTLC2, POLR1C, RFK,
DPY30, STAG2, LAMTOR3, MT1E, LSM12, ATP6V1F, DGCR8, GTF2H2C, DEXI, RRP9, TAF8, AFG2A, PNN, DHX16, XRN1, PREB, KCTD9, DCTN5, LGALS9C, ARF4, INO80B, HAUS2, DPH6, LAGE3, IGF1R,
QRSL1, GNL2, AGAP7P, GTF3C3, RAB6A, INTS12, BRAT1, RNF40, MRPL10, DNAJC9, LONP1, PSMA6, PLA2G12A, CEP55, CWF19L2, H2BC8, IPO9, BUB1B, CEP350, U2AF2, PCBP1, TIPIN, RACGAP1, LSM10, GLRX3,
TSG101, MBTPS2, KRTAP21-1, PSMD1, PA2G4, PTTG1, ISG20L2, YIPF5, TIMM22, OSBP, MED1, EIF1, GTF3C1, NT5C, LETM1, MED10, TRMT6, ACLY, GEMIN7, SF3A1, NRF1, PNO1, POLR3E, MICOS10, IK,
PRPF6, DNAJA1, AP1G1, MED9, DICER1, KRT86, KRTAP10-4, U2SURP, PSMA4, VMA12, DDX52, XRN2, E4F1, RINT1, SNRPB2, TRAPPC1, GABPA, MCM5, NFYB, POTEJ, MYBL2, SYF2, HSPA5, MSTO1, USP17L5,
GNG11, H2BC17, RNF20, NSMCE1, TDO2, ZCCHC9, SUB1, TFIP11, ARF6, CCNC, POP4, THRAP3, PRAMEF2, PPIAL4G, DNAJC19, ANP32B, NPAT, ARHGDIB, PSMC4, DNAJC17, PSMD12, HNRNPA1L2, NDUFAB1, COX10, CXXC1,
PSG2, TERF1, SUPT3H, EGR2, SAP18, BCS1L, NSMCE3, SMNDC1, RRP7A, DSCR4, MED28, WDR55, CT83, NELFA, ACTB, ACTR2, NFRKB, EXOSC5, RTRAF, GARS1, LCE1F, KATNB1, RPLP0, EGF, H2BC6,
MED17, ATXN10, UTP20, DHX8, ASH2L, MITD1, ATIC, MORN2, HSPA14, BOP1, PIK3R4, MCRS1, NAMPT, SUPV3L1, WDR73, CPSF6, MRPS18A, PPP1R10, BIRC3, TRAIP, NAPG, RAD51C, ANGPTL5, NR2C2AP, CNOT7,
DSEL, CWC25, TRIM49D1, REV1, NOP14, INTS8, RPS19BP1, SLC39A7, BOD1L1, CNGA1, SENP6, TRAPPC8, NDUFC2-KCTD14, MUC20, KBTBD8, CCNYL1, ICE1, TMSB4Y, GRAMD2B, TRMT61A, ALG10B, POLR1E, MFN2, GTF3C2, ANG,
SMG1, ATP5MGL, BIVM, POMP, NOP9, ZBTB38, TBCC, PPP1R7, PNISR, CHUK, AIFM1, TRAPPC5, PRAC1, DET1, SUCLA2, ING3, GNG5, KRTAP5-11, DDX39A, ZNF404, ATP6V0B, SLC7A6OS, C2orf76, PPP4R2, LCE2D,
RIC1, CATSPERT, METTL17, PMPCA, LIN9, ACAT1, EIF3E, PIAS4, TAF10, CCDC59, HNRNPC, UGT2B15, FKBP1A, CHERP, RBBP8, PGGT1B, MAPKAP1, CC2D2B, RIMBP2, NUP153, DEFB128, SF3B2, DNAJC6, DHX38, RPAP2,
ZBTB12, RNPS1, ARHGAP5, SASS6, MLST8, RNF113A, G3BP2, ATP5PD, MVD, PISD, RMND1, SUZ12, LSM6, BTAF1, DPAGT1, TUBB, TUBGCP5, EXOSC4, DAP3, SNRNP35, FH, PGAM1, PPCDC, AP3S1, SF3A2,
A1CF, MAPK6, OTOP1, SNUPN, GCLC, PHC3, PIGY, TMED10, TBCA, KRTAP5-6, ATP5F1D, TPRKB, DCTN6, EIF2S2, LSM7, DDX51, NXF2, POLR2M, EIF3C, HSP90B1, TADA1, CCNH, PITPNB, TEN1, LIN52,
HNRNPA1, ANAPC2, PDCL3, ENSA, FAM3B, BMI1, TMEM183A, KIAA2013, COX4I1, CHMP7, CDC26, SPDL1, AS3MT, TRMT5, TMA16, KIAA0232, NOPCHAP1, TMEM209, DENR, MCM4, RAD51D, RITA1, RBM25, MGAT4A, CFAP20,
STN1, TCP1, R3HDM1, URB1, H2BC11, TSC2, RAB9A, EMC7, ELOF1, AHCTF1, ARHGAP11A, CLTC, ZNF207, WDR36, ATP6AP2, RPP21, VDAC1, ZNF781, YWHAE, TCF3, IARS2, PCDHGA1, SCGB1C1, CDC23, SUPT7L,
ADAP2, TOE1, TAF5L, COCH, CDC6, CTAG1B, AGAP6, OIP5, GOLT1B, PABPN1, PIK3C2A

Screen: Cell-essential genes in L-363
Genes with a Scaled Bayesian Factor (BF) greater than 0 were identified as fitness genes (hits) for this cell line in this CRISPR screen. The modified BAGEL analysis computed gene-level BFs by the sgRNAs by averaging them instead of summing them. A 5% FDR threshold was used.
Cells: L-363 (Multiple Myeloma Cell Line)
Setup: Timecourse, 14 Days
Phenotype: cell proliferation
